Organism: Homo sapiens
Source: Harmonizome dataset LINCS L1000 CMAP Signatures of Differentially Expressed Genes for Small Molecules
Set type: small molecule perturbation
Association: gene-small molecule associations by differential expression of gene following small molecule perturbation
Measurement: gene expression by L1000 assay

Increased expression (151):
CCNE2 C1R ANK3 MSH6 EMP1 SEPTIN10 LHX2 DECR1 ATF5 TSPAN3 CLEC2B CFB SYNM ACAA1 TAP1 TFAP2C HLA-DQA1 GLRX DDB2 CSRP2 OSBPL1A HSPA2 NPY1R CAPN2 CHI3L1
ANKRD36B UBE2A CLTB PHYH TSC22D3 LOX SRSF6 CXADR IRF7 TMEM106C RPS4Y1 HSPB1 RBP1 ABHD3 KDM5D WDTC1 HLA-DQB1 S100A13 KRT17 MICB RRAGD SDC4 LBH HERC5 ISG15
S100A2 ETV5 BAG3 CXCL14 NIBAN1 RCBTB2 WSB1 TXNIP IFI6 PPL KRT6B TUFT1 HERC6 RECQL CD9 SGK1 CCN2 C1QB MAN1C1 PI3 PINK1 RFC2 ID1 P4HA2 BCL3
MYL6B MSLN CCN1 AQP3 CLU CD44 CD163 SLC25A4 IFT25 DDX3Y PRKCI NAT1 DCLK1 SOD2 LYPD1 CTSL FGFR3 TMSB15A C1QA H1-2 TMEM45A RETREG1 BST2 CCL18 APOBEC3G
MOXD1 GCHFR MX1 DTL CTSV FUCA1 TSPAN4 POLR2L CORO1A MX2 CYFIP2 1060P11.3 FGF13 CRIP1 FBXO21 ATF3 MIR22HG EIF1AY UBE2B SPAG4 ABCC5 NPTX2 ENO2 SORBS3 TPBG
FZD6 DYNLT3 UBR7 PSMB8 IFI27 MYLK OAS1 OSBPL8 STXBP2 MDK PRPS2 WEE1 GLUL PER2 TGFA HMGN3 CDKN1A PRSS23 ANXA5 KRT14 HDGFL3 TUBA1A CLDN10 TNFSF10 RNF167
EIF5A

Decreased expression (167):
SLC25A37, AVEN, TBC1D4, CFI, ACACA, MPZL2, SERPINA1, CD200, HBB, IARS1, PRMT1, STK10, VCAN, CA2, AHSP, LEPR, EPRS1, HMBS, CCND2, CCNB1, SRI, COMMD10, ALOX5AP, ITM2A, MICAL2,
CXCL5, APOD, STEAP1, ACTG2, RGCC, IGKV4-1, ANXA1, NOP16, CEACAM6, TKT, SLC6A15, ASCC3, ASNS, ALAS2, PDSS1, DHCR7, PUS7, MYC, NME1, RNASE2, MS4A3, BOP1, TMEM47, AKR1C3, CREB3L2,
GMDS, SERPINB1, SORL1, MTA1, CRISP3, HDDC2, SLC7A11, SRM, IARS2, KCNN4, PTGS2, HMGCS2, COG5, CFH, ABCA8, TFF3, HEPH, SPARCL1, LBR, PROM1, UCK2, TRAP1, AKR1C2, GPX2, GALNT10,
NHP2, RAD23B, GATAD2A, MECOM, CNDP2, TGFBI, FGFR4, SLC4A1, NR3C1, DDX21, ANGPT1, C1QBP, CLNS1A, SFRP1, DEFA4, TFF1, CFD, FKBP5, XIST, SORD, FASN, MRPL12, NES, ABCE1, GYPA,
XBP1, MLPH, MRPL24, OPN3, SPARC, MAP3K5, LYZ, IGL, STUB1, ADK, CYB5A, NFE2, AREG, TMEM100, ITGA4, EXOSC4, TSPAN8, LARP1, MMP7, LYPLA1, TCN1, NPM3, MPO, AKR1C1, SFRP4,
PPA1, CD58, INPP4B, OLFM4, HBD, PPARG, ACP3, CA1, STAM, LTF, RHOBTB3, CYP3A5, CHI3L2, DLEU1, ZBTB16, TLR4, BZW2, GALNT7, HS3ST1, ITGA6, EREG, AK4, FHOD3, LCN2, PYCR1,
S100P, AKR1B10, LPAR6, USP3, ATXN1, ELANE, NARS2, MREG, NME4, TM9SF3, CXCL11, SRP72, ACSL1, INSIG1, RIOX2, AUTS2, ATP6V1D

Set: BRD-K21680192_mitoxantrone_HT29_24_h_1.11_um
